# CUBN

Organism: Homo sapiens
Source: Harmonizome dataset LINCS L1000 CMAP CRISPR Knockout Consensus Signatures
Set type: gene perturbation
Association: gene-gene associations by differential expression of gene A following perturbation of gene B
Measurement: gene expression by L1000 assay

cubilin (intrinsic factor-cobalamin receptor). Cubilin (CUBN) acts as a receptor for intrinsic factor-vitamin B12 complexes. The role of receptor is supported by the presence of 27 CUB domains. Cubulin is located within the epithelium of intestine and kidney. Mutations in CUBN may play a role in autosomal recessive megaloblastic anemia. [provided by RefSeq, Jul 2008] (NCBI Entrez Gene Database, 8029)

Increased expression (250):
RPS4Y1, THBS2, PCNA, SPON1, IFITM1, SORL1, MLF1, INHBA, PUF60, SFRP4, NCALD, SCGB2A1, TSPAN8, LRRC17, FAM171A1, CSGALNACT1, IFITM2, THBS1, DACH1, TNNT1, DOCK4, SLC44A4, EPCAM, UCHL1, RTN2,
AEBP1, PIK3CD, CCN2, SERPINF1, CASP2, CLEC11A, DLK1, MEF2C, PIP, KRT7, MXRA7, UGDH, FABP1, AKR1C2, KRT19, CASP10, CCND2, SINHCAF, SCNN1A, DNAJC15, PTPRD, MMP10, WT1, COMP, PLA2G2A,
IFITM3, SLC12A2, MAN1C1, ALDH7A1, BGN, ADAMTS1, SEMA3C, LMCD1, GAS1, MAP4K4, CP, EIF2S3, MUC16, ISLR, GAS6, PCK1, SCGB1D2, NVL, AKR1C1, CDKN1C, RNF167, BCHE, EEF1D, OXA1L, C1QTNF3,
ITM2C, TUBA1A, CILP, FEZ1, NBL1, MNAT1, TXNDC9, TSPAN1, FOSB, PRSS21, APOBEC3G, TSPAN7, PTGIS, PLAT, VPREB1, PDGFRL, ATP6V0D1, RAB40B, CAPN3, ACAT1, PFKM, DNAJC12, MAGED1, AGR2, CES1,
COL11A1, IRF7, MYB, GALNT14, IL10RA, ASNS, FAR2, LSP1, BIN1, KRT18, GMDS, DNTT, RFC2, COL16A1, SLPI, CD9, LRRC15, DYRK3, IKZF1, ARPC1B, PLAU, AKR1B1, RARRES1, PELI2, ASRGL1,
ODC1, MUC5B, NUDT4, PSME1, GNPTAB, COL14A1, MN1, OAT, COLEC11, LIMK2, TADA2A, COG7, NFIB, COCH, ISYNA1, RNH1, HEPH, CIAPIN1, IDH2, IL17RB, MYH10, ABHD11, TMOD1, STARD7, SPINT2,
VNN1, SH3TC1, SQOR, ADD2, AK1, PGD, TCTA, SMC1A, DDX11, ST6GAL1, GSTP1, CRABP1, STK10, TMEM164, C14orf132, MB, CYBA, NAV3, SIGIRR, EIF3F, TKTL1, EFNA1, SNCA, CXCL1, BAMBI,
SMARCD3, PDE10A, PDLIM3, CDH1, SNHG32, CHEK2, SUGCT, BACE2, LILRA2, FOXG1, JCHAIN, CANT1, CX3CR1, ZW10, ACOT9, CDC42, FOXC1, FRMD4B, KLHL24, CDKN1B, AKAP9, HNRNPL, DLX2, DEPTOR, QPRT,
CLDN3, LTBP2, EYA2, IGFBP2, SLIT2, SRSF6, DMTF1, ADGRA3, ECI2, TFPI2, CLPX, NDUFA9, RPS6KA1, ZNF195, ECM2, SCGB1A1, IGLL1, SLC25A12, SERPINB6, HSPA6, ASS1, ASH2L, STT3A, VDAC1, NKX3-1,
OGN, ELF3, GALNT6, WFDC2, GPRC5C, KDM1A, TMT1A, GSR, MUC2, DENND3, SIX1, LACTB2, GAS2, ATP5F1B, SCGB2A2, NID2, NR0B1, MCM6, TEAD4, PCYOX1L, VCAN, DEGS1, FXYD5, LGALS3, PSIP1

Decreased expression (248):
BEX1 HPGD DKK1 NCK1 SPINK5 PPBP SPRR3 ADM RNF128 EMP1 KANK1 S100A8 TMPRSS11E SLC6A14 DSG3 HOPX SPRR1B DOCK9 LSM5 GATM FABP4 SLC35G2 SRC PERP PHACTR2
XIC MYBL1 DDX21 POSTN S100A10 ALCAM CAV2 COL15A1 TNFRSF21 CSF2RB LY6D ARL6IP1 BEX3 SERPINB4 NRN1 LMO3 HACD2 DYNLL1 KRT13 LRP8 HSPB8 MAP7 CTSZ DNAJA3 ENOPH1
SPRR1A TSPO S100A7 PPL SCD5 ANXA10 TAOK3 PLPP3 CPE SEC62 KIF5B TMEM176B CXCL14 PURA CPA3 PKP1 ADAM28 ACSL5 FZD6 ECHDC2 CLU CRABP2 TMEM158 SPRR2B PSG5
PHLDA1 APOLD1 CCL19 SPINK1 CCNC CXCL13 GABRP SERPINB3 KIF14 DHDDS TENT5A SERPINB5 MAGEA3 CHI3L1 RNASE1 CHST2 PSCA MDFIC TEX30 CXCL9 IVL MALL KCTD9 ABLIM1 SCEL
ZNF281 MBD2 VWF RAB25 RTN4 HNMT EPS8 S100A12 KPNB1 CTSE LY96 IL1RN RHCG GLUL CAV1 MAGOH SOX11 NIBAN1 AIM2 PIGK SCD EHBP1 TFPI CPVL FLT1
FOXE1 CEP55 DSTN PNMA1 TMEM176A SSBP1 CD36 FGFR3 CD59 RAP2A S100A9 YES1 MAN2A1 HAS2 APOD LGALS2 SMPDL3A GMCL1 PDE8B PLIN2 SERPINA1 RBMS1 CALML3 BDNF LCP1
RND3 RHOBTB3 MSX1 STC1 H1-0 RPS6KA2 SPINK2 KRT6A KRT1 STAT1 SCP2 TFF2 ITGA2B NECTIN3 LRRFIP1 CST3 GTSE1 ECHDC1 AHCYL1 RASA4 DIO2 EPHA4 COX17 ATG3 FGFR1
IFT57 SLCO2A1 RGCC DHRS2 MAP3K9 SLC16A1 RPL26L1 ENPP2 CHIT1 NAV2 MYO1B PLA1A CLDND1 PITX1 PLPP1 SLC39A6 ADAT1 COL4A2 PEBP1 DSC2 CDC50A CRNN HSD17B6 TM4SF1 EMP2
CXCL10 TIMP3 HSD17B2 GNAI3 FLRT3 SMARCC2 C1QA ATXN7 DUOX2 SLC7A1 TSPAN5 TMPRSS11D HMGCS2 RAPGEFL1 CLTB BRD4 RAPGEF5 CA2 ZBTB16 ABCD3 COPS5 SULT1C2 TGFA S100B HACD3
IFNGR1 AZGP1 MFSD6 RRS1 KTN1 ANGPTL4 USP6NL G0S2 CRCT1 ELOB MTCL1 MET IARS2 PANK3 HBD IMPA2 ETS2 CCKBR PLOD2 CDS1 MELK ITM2A MSL2

Link: https://ncbi.nlm.nih.gov/gene/8029
